Organism: Mus musculus
Source: Enrichr library Gene Perturbations from GEO
Set type: genes differentially expressed after knockdown, knockout, mutation or overexpression of the named gene
Resource: http://www.ncbi.nlm.nih.gov/geo/

Up-regulated or higher (387):
2200002D01Rik, 9130008F23Rik, Ackr3, Acta1, Adam8, Adgrl2, Afap1l1, Ahnak2, AI661453, AIM1, Alox15, Amotl1, Amotl2, Anxa3, Anxa5, Ap1m2, Arfgef3, Arhgef16, Arhgef5, Arl4c, Arl8b, Aspg, AU015836, B2m, B4galt4,
Bach1, Bach2, Bag2, Baz1a, Bbx, BC023829, Bcl2l11, Bhlhe22, Bhlhe40, Bmal2, Bmp8b, Bpnt2, Ca4, Calcr, Cald1, Calml4, Card10, Casp8, Ccn1, Ccn2, Cd24a, Cdc50b, Cdcp1, Cdo1, Cep170b,
Cfap300, Chrnb1, Cited1, Cldn3, Cldn4, Cldn6, Cldn7, Clic6, Cln6, Clu, Cmtm8, Cnksr1, Cnn1, Cnn2, Colec12, Crabp2, Crb3, Cryab, Crym, Csgalnact2, Csrp1, Cxcl16, Cyct, Cyfip2, Cysltr1,
D530037H12Rik, Dcaf12l1, Ddah1, Ddit4, Diaph2, Dner, Dppa3, Dsc2, Dsel, Dsg2, Dsp, Dusp1, Dusp16, Dusp4, Ecscr, Edem1, Efemp1, Efna5, Eif4e3, Eppk1, Erap1, Etfrf1, F2r, F5, Fabp5,
Fam107b, Fam162b, Fgf5, Fgf8, Fgfbp1, Fhl2, Fndc3c1, Fos, Frem2, Frmd4b, Frmd6, Fst, Fstl1, Gabarapl1, Gadd45b, Galr2, Gata3, Gatm, Gbp2, Gbp2b, Gbp3, Gbp7, Gch1, Ghr, Glipr2,
Glis3, Glrx, Gm16233, Gm2897, Gm3373, Gm9, Gng10, Gng12, Gpat3, Gpc3, Gpx8, Gramd1c, Grb10, Greb1l, Grip1, Gsn, Gstk1, Gt(ROSA)26Sor, Gtf2a1l, Gulp1, Gyg1, H1f0, H2-Q2, H2-Q6, H2-Q7,
H2-T13, Has2, Hdgfl3, Hmgb3, Hmgn3, Hmgn5, Hspa1b, Hspb8, Htra1, Dap, Ifi27l2a, Ifih1, Ift122, Ift43, Igf2, Igfbp3, Igsf11, Il33, Irf6, Irs1, Irs2, Isg15, Itga8, Itgb8, Itpr1,
Kctd12b, Khdc3, Klf6, Klhl5, Krt18, Krt19, Krt7, Krt8, Krtdap, Ldhb, Lgals1, LHFP, LOC102633824, Lpar6, Lpcat3, Lpgat1, Lpp, Lratd2, Lrrc58, Lrrc8c, Ltb, Lypd6b, Macroh2a1, Magea9, Magec2,
Magohb, Mal, Mal2, Malat1, Mapk4, Marchf8, Marveld2, Mbnl3, Met, Micu2, Mir22hg, Mlf1, Mlkl, Mmd, Mogat2, Morc4, Moxd1, Mpzl2, Ms4a4d, Myh9, Myl9, Nap1l2, Nbea, Nefl, Nefm,
Nnat, Nox4, Tec, Nrep, Nrk, Nuak1, Nudt11, Nudt18, P3h2, Pam, Parm1, Parp12, Parva, Patj, Pck2, Pcsk1, Pde5a, Pdlim2, Pdlim4, Pdpn, Peg10, Peg12, Penk, Perp, Pgap4,
Phc2, Phldb2, Pim2, Pip5kl1, Pkdcc, Pla2g4a, Plekhf2, Plekhg2, Plet1, Plin2, Pnma5, Ppl, Ppm1h, Pramel3d, Prickle1, Prkd1, Prom1, Prss23, Prtg, Psmb8, Psmb9, Psors1c2, Ptgs2, Ptpn9, Pxdn,
Pmp22, Pygl, Rab32, Rab39b, Rab3b, Ralgapa2, Rap1gap2, Rasef, Rassf6, Rbm46, Rbms1, Rbp1, Reep3, Reep5, Rerg, Retreg1, Rgcc, Rgs17, Rhox5, Rhox6, Rhox9, Rimkla, Ripk4, Rnf128, Zfp36,
Rnf217, Rnpep, Rp2, S100a11, S100a13, S100a3, S100a4, S100a6, Samd4, Scml2, Sema3c, Sema3e, Septin4, Serinc5, Serpinb6a, Serpinb9, Serpinb9b, Serpinh1, Sertad4, Sfmbt2, Sfn, Sp5, She, Slc10a4-ps, Slc16a2,
Slc25a24, Slc26a2, Slc2a3, Slc30a2, Slc35f1, Slc35f5, Slc39a8, Slc40a1, Slc5a5, Smad6, Smpdl3a, Snx7, Soat1, Sox11, Specc1, Sprr2a1, St14, St6gal2, Stard10, Stard8, Stbd1, Stk26, Stmn4, Synpo2l, T,
Tacstd2, Tagln, Tax1bp3, Tbx20, Tcp11x2, Tent5a, Tes, Tfap2c, Tgfb2, Thbs1, Tm6sf1, Tmcc3, Tmem181c-ps, Tmem47, Tnfrsf12a, Tox3, Tpbg, Tpm1, Tpm4, Tspan12, Tspan2, Tspan6, Unc45b, Vgll3, Vopp1,
Vwa5a, Wfdc2, Wls, Wnt4, Wnt8a, Yaf2, Zc3hav1l, Zdhhc2, Zfp386, Zfp422, Zfp758, Zfp946

Down-regulated or lower (211):
1700019A02Rik, 1700020N01Rik, 1700042O10Rik, 1700097N02Rik, 1810010H24Rik, 2210409E12Rik, 2210411A11Rik, 2310043M15Rik, 2500002B13Rik, 4930526L06Rik, 4930566F21Rik, AA645497, Aass, Accsl, AF067061, Aire, Ak7, Akr1b8, Alyreffm10, Amhr2, Ankrd35, Aplp1, Apof, Arg2, Armcx1,
Arrdc2, Ash2l, AU044157, Bbs2, BC080696, Bcat2, Bckdha, Bcl11a, Bcl2l15, Bnc2, C130073F10Rik, Capsl, Catsperz, Ccno, Cd68, Cdh9, Ceacam1, Cfap263, Chchd2l2, Cisd3, Crmp1, Crtap, Csad, Ctxn3, Dapp1,
Dctd, Dlc1, Dpf1, E2f2, E330020D12Rik, Ech1, Ecsit, Edn2, Efhd1, Eif1ad6, Eif1ad8, Elobl, En2, Enox1, Epas1, Epop, Exoc3l, Fam25a, Fetub, Fgf15, Fkbp6, Foxd3, Fzd5, Gbx2, Get3,
Gli2, Glipr1, Gm11544, Gm1995, Gm2381, Gm3604, Gm9918, Gpa33, Gtsf1, Gtsf1l, H3c7, Hck, Hmces, Hmox1, Hormad1, Hsd17b14, Igip, Igsf23, Inhbb, Ino80, Irak3, Itgb7, Jam2, Kdm3a, Kifc3,
Klhl10, Lgals3, Lgals6, LOC100504708, Lrrc2, Fez1, Mael, Manba, Mcf2, Mcts2, Mep1b, Mgl2, Mip, Mlh3, Morc1, Mras, Mtcl3, Mybl2, Mymx, Myo1f, Myo1g, Myot, Napepld, Ndufb11b, Nefh,
Nfib, Nhlrc1, Nlrp4f, Notum, Npl, Nr0b1, Nxf3, Mia, Pipox, Pitpnc1, Pla2g10, Pmel, Polr3gl, Pou4f2, Ppm1j, Prcd, Prkca, Prr23a3, Psma8, Pura, Rarg, Rdm1, Rlbp1, Rnf125, Rpl39l,
Rpp25, Cabp1, S100g, Sema4a, Spic, Sgk2, Six1, Slc4a5, Slc5a11, Slfnlnc, Smpdl3b, Smtnl1, Soat2, Sox1, Spn, Srgn, Ssbp4, Stag3, Stk31, Stmn3, Styxl2, Syce1, Tcea3, Tcstv1a, Tcstv2c, Tcstv3,
Tet2, Tex14, Tmem40, Tnfsf13, Trap1a, Trim43a, Trps1, Tsix, Tsx, Twf2, Uba1y, Usp11, Usp17la, Vegfc, Wt1, Xlr3b, Xlr4b, Zbtb8a, Zfp141, Zfp229, Zfp423, Zfp428, Zfp532, Zfp57, Zfp600,
Zfp654, Zfp740, Zfp781b, Zfp819, Zfp936, Zfp97, Zfp988, Zglp1, Zp3, Zscan4a

Gene set: Panct1 KD mouse GSE29798 sample 1352
Study: GSE29798
